# Exome sequencing homozygous variants identified, PMC5963920 (Table1)

Organism: Homo sapiens
Source: Enrichr library Table Mining of CRISPR Studies
Set type: hits from tables of published CRISPR screens

Genes (63):
ABCC10, ADGRE5, AFTPH, AGAP6, AHNAK2, AK2, AKAP12, ARHGAP18, ARHGEF35, ATN1, BTN1A1, CAMK2A, CC2D2A, CCDC120, CFAP119, CLEC18C, CLIC6, CLIP4, CNN2, CNTNAP3B, COL5A3, COL6A3, CSF3R, DNAH8, DOCK9,
FAM86B2, FAM90A26, FAXDC2, FRMD1, GALNTL5, GFM2, GREB1, HAVCR1, JMY, KRABD3, LURAP1L, MACF1, MED23, MICAL2, MPP1, NACAD, NBPF10, NUTM2B, PAGE2, PASD1, PRSS16, PTPN23, REXO1L1P, RGL2, RUBCN,
SLC22A14, SNED1, SPATA31A3, SPATA31A7, SRPK3, STAB1, SUCLG2, TAP2, THRAP3, TMEM255B, TNRC18, WDR1, ZNF197

Study: PMC5963920
